# Cell-essential genes in K-562

Organism: Homo sapiens
Source: BioGRID ORCS
Library: GECKO v2 (CRISPRn, knockout, Cas9)
Format: Pool, negative selection
Genes scored: 17627
Analysis: CERES
Hit criterion: Score.2 (FDR) < 0.05
Study: Aguirre AJ (2016), PMID 27260156

The 33 cell line GeCKOv2 dataset from PMID:27260156 was re-analysed using the CERES method in PMID:29083409 and this CERES dataset was loaded into ORCS. To identify gene hits at an FDR < 0.05, ORCS estimated FDRs for the CERES GeCKOv2 dataset using customized gold-standard positive and negative sets of genes. The custom positive set included genes essential in at least 90% of cell lines in both the CERES Avana dataset (PMID:29083409) and the 10 cell lines included in Bertomeu et al. (PMID:29038160). The custom negative set included genes essential in zero cell lines from one of the two datasets and in <=10% of the other dataset. Genes scoring among the top 1,500 in >10% and at least two cell lines in either of the following three studies were further filtered from the negative set: PMID:27260156, PMID:27760321, PMID:28162770.

Hits (1745):
NOP16, CCNA2, BUD31, GAPDH, RFC5, SMU1, RPS19, LONP1, PSMB5, ATP6V0C, ISY1, PCNA, KPNB1, POLR3A, MYC, UBE2I, PRPF19, EIF3D, NUTF2, BRF1, POLR3H, CTDP1, POLR2D, PTPMT1, SFPQ,
RPL18, PES1, SCD, RPLP0, RPL9, SF3B1, RAD9A, CDC23, FBL, RPL32, PSMA6, DTYMK, WDR82, RPL13A, SNRPD1, EIF2B2, DARS1, POLR2C, MARS2, CLEC18C, SF1, DHX15, DDX20, WDR83, CCT4,
SPC24, PELO, AFG2A, HINFP, HARS1, SF3B4, DUT, SNRPC, VPS25, PPP4C, DNM2, RPS11, RPL3, PMPCA, RPL37A, NELFB, MRPS21, UBL5, TICRR, CTAGE8, RBM39, CDC16, RPL23, RPS20, POLR2E,
NFS1, ANAPC4, AP2S1, RPL34, IMP4, DDX41, PRPF38B, RAN, TRAPPC1, RPL38, PSMB3, SPATA31A7, RACK1, RMP64, LSM11, GMPPB, HNRNPU, CHMP2A, CIAO2B, NUP93, MAX, VPS28, CAD, NDOR1, MED30,
NPAT, LSM2, DBR1, GOLGA8N, NOP58, EIF3I, HEATR1, VCP, RPS18, POLE2, TRMT5, SRSF7, PLK1, DHX8, NAA30, SART3, LSM7, CPSF2, SNRPF, PSMB4, DDX21, TCP1, PRPF8, EIF6, AGAP6,
RUVBL1, PFN1, TSEN54, GTF3C4, CDC20, GEMIN5, SEC61A1, SUPV3L1, TUBGCP4, MRPL57, RPL11, EMC6, CARS2, INTS8, CHEK1, NLE1, TUBG1, AK6, CRCP, TOMM22, CCT2, PSMB7, RPS28, RPS13, SF3B5,
SNRNP25, RFC3, GPN3, ARL2, RNPS1, RPS24, CDS2, ISG20L2, RPL30, MED8, PSMA5, RPL24, AGAP5, DHDDS, RFC4, FNTB, NOP2, UBE2M, TAF1B, IPO13, MAD2L1, SRSF10, SNRPA1, POLR3K, RRM2,
SOD2, CPSF3, POLR2L, RPL12, SRSF1, HAUS1, SRSF2, RPL36, PSMD1, DDX49, MRPL53, CENPM, NFYC, NOP56, TPI1, TRMT112, ASH2L, ANAPC2, PSMD8, ARMC7, TRIR, BIRC5, PEDS1, WDR33, NOL6,
SPOUT1, ABT1, UQCRC1, MRPL18, RBBP4, TBC1D3F, TPX2, RPA1, PKMYT1, RPL4, RBX1, PSMD12, POLR1H, SYMPK, PGAM1, LARS2, RPS10, PRPF4, ST20-MTHFS, SMC6, PABPN1, GTF3C1, TP53RK, RBM14, EIF2B5,
PTMA, IARS1, WDR70, LIPT1, YARS1, ERH, EIF2S1, ECT2, COPA, FARSB, POLR1C, HUS1, TINF2, HAUS3, RBBP6, ECD, TSR1, KNL1, SRSF3, IARS2, AFM, RSL24D1, NCAPG, RPL37, RPS15A,
RPL6, UPF1, TAF8, PHB2, NAA25, NIP7, RPA3, PDRG1, ARFRP1, PTPN23, KIF23, RPL13, RAE1, POLR3B, PPAN, GFM1, PFDN6, SBNO1, PAK1IP1, HJURP, CMPK1, SLC7A6OS, TONSL, COPB2, RANGAP1,
CCT8, PSMB1, RPP21, UBE2N, AURKA, MRPS16, SKP1, PCID2, WDR74, CENPW, PPP1R10, RPS5, HNRNPC, CDC45, POTEG, WDR43, PTPN11, ATP6V1B2, ALDOA, GRPEL1, CDIPT, DNM1L, GFER, RRP9, VMA22,
TUBB, POLR2I, CHMP6, ATP5PB, ZFP82, TNFRSF13C, SRP54, GINS3, WDR18, CIAO1, CDC27, COASY, ORC6, CSTF1, RBM25, POLR2K, DNLZ, TUT1, SNRNP27, NAA20, FARSA, MRPL10, SYS1, NOP10, NSF,
NIFK, TXNL4A, XAB2, SNAPC2, WDR12, RPP38, SNU13, PSMD7, ATP5F1A, GINS4, SMC4, SMC2, NCBP1, MRPL38, BCAS2, TRAPPC3, MED21, HSCB, RPL27, PRIM1, ARIH1, POLR1F, SNW1, DCAF13, POLR1E,
USPL1, SNRPD3, ANAPC5, MRPL39, PRELID3B, SCAP, RIOK1, HAUS4, IMP3, RPP14, NSMCE3, HYOU1, SUPT6H, GLE1, EXOSC2, MTG2, CABIN1, HSPE1-MOB4, YY1, COMMD3, MRPL17, EXOSC10, NUP85, MRPS24, NRF1,
OSGEP, PSMC4, RPS16, GAR1, PSMA3, ELP6, MIS12, PWP2, GUK1, ENO1, TRIAP1, NMD3, NSMCE1, PCF11, MRPL34, NEDD8, HNRNPK, HMGA1, RNMT, ORC1, EIF3B, GNB1L, RPF2, PRMT1, RPL7A,
DHX33, COPE, RPL26, HNRNPL, H4C15, RARS2, NUMA1, RCC1, RAD21, BORA, DAD1, VMA12, POLD3, POLR3E, H3C14, PPP2CA, UFD1, DDX27, NOB1, DDX46, MFAP1, UTP20, GNL2, TRAPPC8, MTG1,
LSM4, SNUPN, RBM18, CAPZB, PCBP2, PCDHGA4, RPLP2, ALG2, MRPL42, CENPE, HSPA5, U2AF1, RPL19, BUB3, MDC1, LSM8, WASF2, AHCY, WDR55, GINS1, COX15, EEF1B2, INCENP, URB1, TEN1,
RPS23, DOLK, RPL7, LETM1, WDR1, MCM6, LIN37, ATP6V0D1, MCM5, EIF2B4, WDR3, THOC3, SCO2, CSTF3, SCARF2, CHORDC1, PPIL1, PPP1CB, TBP, MRPS12, GTF3C3, U2AF2, RSL1D1, CEP97, RPL18A,
CRNKL1, ATP1B3, LMO2, SNRPB, NUS1, UTP4, PSMD14, DHX9, CTNNBL1, GTPBP4, H3C13, CDCA8, CDC7, LARS1, TUBGCP6, EIF5, TOMM20, PSMC5, EIF4A3, FPGS, DHFR, NOM1, ACTR6, CDT1, ACTL6A,
REXO2, OR4F16, RPS26, VPS4A, COQ2, RANBP1, POLRMT, YARS2, RPUSD4, SMARCB1, NELFCD, BANF1, SNAP23, PDCD2, ESPL1, RUVBL2, GBGT1, BSG, DDX56, EIF2B1, OGDH, METTL17, DAP3, MRPS28, RAB36,
POLD2, NDUFS5, COA7, NARS2, MED9, RPL8, EEF2, YJU2B, SMNDC1, PPWD1, HTRA2, PDCD11, EXOSC6, RBM17, CEBPZ, DIS3, PFDN5, RMP24, AP2A1, MED17, ROMO1, MCM3AP, METTL1, RPL35A, GGTLC2,
DHX38, NIPBL, EXOSC5, NOL12, MRPL21, PHAX, SMC3, POLR1B, SSU72, STRAP, UBA52, NAA50, NUDT21, COA3, MRPL36, XRCC6, TRAIP, ZSWIM8, WDR75, DONSON, TARS2, PSMC3, DROSHA, MRPL44, MRPS6,
ATP5MF-PTCD1, EMC1, MSTO1, MRPL3, SRSF11, SRP9, PPP4R2, MRPS23, EXOSC8, NUCLEOLIN, ISCA2, RIF1, RRP36, RPL27A, FDX2, IDH3A, RTCB, KAT8, QARS1, XRN1, PA2G4, TUBB4B, ELOB, NAE1, NUP62,
MED31, RPL15, SNF8, UQCRQ, MRPL12, DDX59, GNL3, TPT1, BARD1, DDX24, SOHLH2, DIMT1, DARS2, PNO1, EFL1, BDP1, TAF5L, MCM4, TSG101, TOP2A, YPEL1, EXOC7, HSPE1, NPLOC4, SNRPD2,
WDR77, DDX10, AASDHPPT, ERCC3, SNRNP35, MAK16, SLC16A1, SLC25A26, STN1, POP5, RTF1, NPIPA5, LRR1, PHB1, RPS29, TIMM23, ELAVL1, CINP, NDUFS8, GET3, MRPS11, COA5, INTS9, SPC25, FEN1,
RPS25, INPPL1, GTF2A2, COX6C, SPDL1, SNRNP200, VPS29, AURKB, MED11, RPS27, SUPT16H, MRPL4, NOL8, RAD51, YKT6, CDK12, RPA2, NDC80, MNT, RPL31, VARS1, PRPF38A, SDAD1, LTO1, INTS2,
GRAP, MAD2L2, MCM7, ZNF830, GTF3C5, TMED2, MRPL47, NDUFS2, UBA3, MRPL23, NDUFB10, DHX35, KIF11, TEFM, PRPF6, PSTK, WDHD1, NEDD1, PRPF39, THAP1, INTS13, TTF1, PSMA7, DDX28, STAT5B,
RPL28, CENPL, HSP90AB1, PGS1, RABGGTB, EWSR1, CDK2, DPH6, NFYB, CDK9, KEAP1, KANSL2, TMA16, SSRP1, RPLP1, SOD1, HSPA8, COX17, GPN2, PRPF3, EIF4A1, TBCC, TIMM29, TIMM50, CHAF1B,
SACM1L, CTU1, GABPA, DDX6, DBF4, PFDN2, DMAP1, TMA7, IL1B, RBM8A, XRCC5, LIAS, MRPL54, PAXIP1, REV3L, DDX42, INTS15, RPS3, TBL3, EIF3A, MED19, CPSF4, SDHD, MPV17L2, PRPF31,
EIF3K, RPS21, CHERP, ATP5ME, E4F1, PABPC1, SARS2, VPS51, KARS1, SKA1, COX5A, WBP11, PCBP1, SEM1, VPS72, TRIM28, INTS3, MAT2A, NUTM2A, RPAP2, RRP15, NDUFA13, SS18L2, RRS1, VARS2,
POLR2H, HSPA9, EBNA1BP2, DDB1, YBX1, CSNK1A1, SLC25A3, MYBL2, GTF2B, ELP3, NCAPG2, ELOA3BP, SGF29, PTTG1, PSMD3, NOC4L, SUDS3, NSMCE2, NVL, RPL14, SHQ1, RPL29, AIRIM, DNAJA3, DHODH,
PNKP, TEDC1, SF3A3, CTCF, NSUN4, GPS1, VMP1, TMX2, PSMC6, TSEN2, ATL2, CUL2, SMARCD1, CDK1, TUBA1B, HMGCS1, CCT6A, COPS4, CFAP298, MRPS30, PSMA4, FTSJ3, H2AC20, SRP19, METTL5,
ELP5, SNIP1, DDX47, ELOF1, UTP25, RTF2, MEPCE, MCM3, NUP153, RBBP5, UBA2, SMC5, EIF4E, SRSF6, TUBGCP3, WDR7, GOSR2, USP39, SUMO2, UROD, NPY4R, POP7, GTF2H3, SGMS1, METTL14,
TTI2, CFAP20, PNPT1, UTP3, TAF5, ZMAT5, BRD4, TWNK, DCPS, ATP1A1, TSEN34, GPR61, UBE3D, THAP7, DLD, GPATCH4, PSMD2, ALG11, CMIP, HAUS8, RPS15, TFRC, PSMG4, RPL35, NDUFAF7,
ERAL1, METTL16, SARS1, UBE2S, RPAIN, POLR2A, ARPC3, MRPL16, CUL1, MRPL33, MRPS34, MRPS31, CDC5L, DYNC1H1, FKBPL, TUBE1, CCNL2, NDUFAF3, UBE2J2, UQCRFS1, EIF4G1, RRM1, ACTR2, EAPP, COG4,
SDHC, MAP2K3, GPX4, ZNF705G, MARS1, RPS7, RPS14, ACTR3, SNRNP40, H4C11, MRPS7, ANAPC11, TIMM10, NRDE2, COQ4, IMPDH2, PSMC2, HYPK, LDB1, TEKT2, AHCYL1, PSMB2, MTRNR2L1, ARGLU1, FADS1,
UQCR10, PCNX3, SLC22A17, RTEL1, BCLAF1, IPO9, NAPA, STIP1, HID1, MRPL13, ATP5PO, PPRC1, CDC25B, C11orf58, ATR, RPS8, SAP30BP, WASHC2C, CHCHD1, TRAPPC11, SPOP, UBB, SF3B2, NUP54, CERS1,
BCS1L, KLF1, H2AZ1, UTP18, PRAMEF14, NCAPH, ATPAF2, FXN, SP3, CYP4F2, RFK, ELL, ANAPC15, TCOF1, CCNH, CWC22, HDAC3, EP400, PPP2R3C, MRPS18A, MBTD1, TIPIN, THAP11, COPS3, ADPRS,
DDX19A, CIAO3, EXOSC7, MTIF2, TSSK2, MED26, SREK1, WDR59, DYNLL1, APRT, TOMM40, PSMB6, NUP160, NOP14, POLR2J3, QRFP, RBM14-RBM4, RPN1, MCM2, SMG7, ZDHHC8, XPO5, SLC25A19, SCFD1, KAT5,
USP5, MRPS2, STX18, TXN, TAF12, CWC25, H2AC13, MZF1, RSPH6A, SAP18, COG3, GP1BB, PTCD3, PITRM1, ANAPC10, ACTR10, LIPT2, MIS18A, PAPOLA, EXOSC4, POLR2F, LINC03124, GGPS1, OSBP, FDPS,
HMGCR, EIF3L, TRMT6, FASTKD5, ACO2, FOXD4L4, H3-3B, NEU1, RPL23A, CEP85, TADA3, DHX36, HEATR3, CMTR1, OAZ1, DHPS, CDC25A, NUBP1, CTU2, SP1, GRWD1, GTF3A, TTC27, EXOSC1, NHLRC2,
GARS1, POLR2J, MED23, ARPC4, MRPL43, PISD, COX8A, GLRX3, PMPCB, MYB, PRPH2, POLR2G, TICAM2, CFL1, KANSL1, DCTN5, COX10, CCT5, SART1, PRPF40A, REX1BD, ATF4, LTV1, EXOC8, CARS1,
ATP13A1, PPP1R12A, TEDC2, EED, TRIM6-TRIM34, MRPL40, MTHFD1, LENG1, CRLS1, PIK3R2, PFDN1, GINS2, RBFA, POLR2B, ICE1, MED4, CCNC, RNASEK, RPS12, OR4F4, CEP57, COX4I1, GATAD2A, SNRPG, VPS33A,
SEC61B, TMEM258, RPRD1B, NARF, MYLIP, GFPT1, ATP6V1A, CLPP, RPAP3, RNASEH2B, MMACHC, NUP155, SRRT, WARS2, H2AC12, C22orf39, CBFA2T3, KLHL22, ELP1, MRPL28, SMARCA5, MTERF4, PPAT, SNAPC5, PTPA,
PRELID1, SP2, RPL17, MRPL9, ZNF665, CIBAR2, DDX52, TAMM41, YBEY, SNAPC3, SMN2, MRPL30, PPP2R1A, MRPL22, POLE3, WSB1, SFSWAP, WEE1, MZT1, PPIH, NEMF, RIC1, ATP6V0B, GLRX5, MED6,
GEMIN2, PPP1R2, POLD1, ZNG1E, NXF1, NAA38, FANCL, POLR1D, YTHDF2, USP14, RAB7A, SEMA6B, NMT1, BYSL, TANGO6, MRPL51, MED15, SLC3A2, CPSF6, CKAP5, RNGTT, PCDHA1, YPEL3, SRCAP, CCT3,
SDF2L1, SMARCD2, ELP2, PPP1R7, CDC123, RAB43, CLP1, SENP6, UTP15, RPL7L1, ZNF84, ATP5F1B, MTRNR2L3, PHF12, NDUFV1, PSMD6, PUF60, PHF5A, HNRNPH1, CSE1L, NDUFB9, AFG2B, ACSL3, PFAS, MRPS25,
KHDRBS1, CENPN, NUFIP1, KCTD10, PPIL4, EIF5A, PSMA2, CENATAC, PAM16, MTA2, EARS2, ATP6V1H, ZCCHC9, MRPL19, DTL, MYBBP1A, CYB5B, VPS18, THOC7, SF3B6, TRA2B, KMT2B, MYO1E, PCDHA8, MRPS18B,
NCBP2, SREBF1, ERBB3, RAB10, PMF1, MRPL49, AIFM3, CA5A, YEATS4, GTF3C6, DSN1, CMTR2, METTL3, ATP6V1G1, LRRC2, ARID5B, PPIE, TRIP13, RPS9, ZBTB17, ISYNA1, SNRNP70, FDXR, NSA2, EIF2S2,
CWF19L2, COPS6, USP17L5, SF3A2, CNPY2, KAT7, HMGB1, SEC61G, NDUFB8, EIF3G, SLIRP, WDR81, SIN3B, EIF5B, MAU2, DNAJC17, DNAJB12, OR5A1, SYNCRIP, FDX1, STX4, TAF13, DESI1, EFTUD2, OXCT2,
TSFM, FAM124B, PPIL2, DYNLRB1, MOCS3, NDUFB4, MASTL, MED27, CCDC59, SGO1, ACTB, TRAPPC4, CENPC, NDUFAB1, EHMT2, USB1, GMPS, RPTOR, SOS1, MGAT2, SRFBP1, MMP24, USP7, NARS1, NUDT16L1,
MTOR, FCF1, LSM10, EIF2B3, NDUFAF5, AARS1, MARCHF3, NOL10, MRPS14, PKM, INTS10, MED20, DPH3, SDHAF2, KDM8, TFAM, SF3A1, SON, AFG3L2, KRTAP9-2, SYTL1, EXOSC9, VPS54, MRPS18C, AAMP,
SIRT4, TFAP4, MED7, DDX18, SYT15, UBA5, MRPS22, EEF1G, XRCC2, PIGW, SYNPO2L, H2AC15, PLEKHG2, NUP35, FNBP4, MDM2, RPRD2, ZNHIT6, CDC73, SMCHD1, SRPRA, RELA, UPK1A, EIF4G2, SRP72,
EXOSC3, PLA2G1B, WDR25, E2F3, USP22, DERL1, VPS13D, MLX, TADA1, KCNA10, IST1, MAPK1, MALSU1, THOC5, CLCNKA, TEX10, UBR4, PCM1, HMGN2, MAP3K7CL, CAB39, NGDN, GTPBP8, SH2B1, RHOA,
BCL2L1, BCR, PBX2, SETD1A, THAP12, CACTIN, MRPS26, SSBP3, PSMD4, SYPL2, DCTN3, EHBP1L1, FURIN, CDC37, MRM2, AGPAT2, ZNF574, HECTD3, SRRD, AMIGO1, TAF10, ACTG1, ZFR, ADSL, RPN2,
KDSR, TRIM37, RNF168, CLTC, TAF2, ANKRD42, KIRREL2, POLR3C, ASF1B, NOL11, THOC1, MRPL27, ETHE1, IPO7, EPRS1, FIP1L1, LIN52, SEH1L, POTEF, BAP1, SLC31A1, PLPP1, COG1, NUP58, CENPH,
MARCHF6, DNAJB6, CNOT1, MED13L, KPTN, TRIM74, TAF11, RFC1, RIMBP3C, TIMMDC1, CHMP4B, SPNS1, RRP1, SLTM, RRP7A, TIMELESS, NETO2, BCAS3, TBX21, NDUFAF1, COPB1, KTI12, PRPF18, OIP5, CTPS1,
CNOT3, NHP2, GABPB2, UBE2V1, GTF2A1, MED22, RMI1, CCRL2, TOP1MT, FAU, ARPC2, BRF2, HNRNPF, AP3B1, ANGPTL8, CSNK2B, MRM3, TLE2, CALM3, WAC, YJU2, HEMK2, NCAPD3, SPMIP6, MARCHF5,
RTL10, PET117, PGK2, PDE4C, NUF2, GFM2, NBAS, SASS6, POLE4, IGFBPL1, SMARCC2, PPP1R13L, SSB, FKBP8, SUCLG1, DIRAS3, PPIF, IGSF3, IK, POLE, DRC5, NELFA, TRNAU1AP, ADO, RIN1,
GAB2, CCDC12, SMAD4, PEX10, PRORP, CYP4B1, BAG6, PRC1, USP37, OGA, SLC7A5, ATP5PD, P2RX7, DDR1, MED1, COL6A1, HASPIN, PPCDC, GRB2, CALHM2, KIF2C, KRR1, RNASEH1, DNAAF10, POT1,
AP2M1, DNAJB8, RSPH14, ORC5, HOXD13, SPCS3, RAD50, RABGGTA, FSAF1, DDX39B, RFX5, RNF144B, FOXRED1, KDELR2, KCNQ2, ST20, RPUSD3, THG1L, RUMY1, CRKL, SMIM29, TOMM70, UQCRC2, HOXD10, CHD7,
BAZ2A, SPG21, MRPL41, CENPK, TULP1, FHL3, PREB, NRG2, TMEM151A, HIGD2A, P2RX3, POMP, CHKA, SAMD4B, MYCBPAP, BMP10, FUS, PSMC1, PPM1G, TBCA, PPP1R35, DUSP12, STX5, RPS6, BMS1,
H2AC7, REXO1, PDZK1, ARID5A, KCNQ4, M1AP, HARS2, VPS53, CLNS1A, CWF19L1, SSBP1, PRDM12, EIF3H, ARSA, COMT, MIOS, NUP88, WDR4, EEFSEC, SMO, GTF2E2, USP18, NRBP1, BRI3, ADAMTSL4,
MAPK8, TMX1, H3C2, TTI1, LAMC3, MED25, RNASE9, DENND1A, VWA1, KHSRP, DHX16, RPL5, KRTAP5-11, SUPT7L, MCMBP, GOLGA6L9, CEP55, H4C9, INTS5, ISCU, PNN, RND1, ANKLE2, EFNA2, SCYL1,
DPH1, B4GALT2, PNPO, HOXB6, MTO1, KANSL3, ABL1, MED16, RNF4, GSPT1, CHMP1A, WDR91, OR11H4, ADAT3, CLPSL2, MTERF3, FTL, SDCBP2, SRRM2, MRPL48, DDI2, AP1S1, LURAP1, DNASE2, OLA1,
BOLA2B, MTFMT, KLHDC3, CYP4X1, ZPR1, HAUS5, CYCS, NUP133, TCF25, JMJD6, URGCP, EIF3F, RPGRIP1, QRSL1, GALR3, EPM2AIP1, KMT5B, AQP7, SRM, PPP1R15B, AGAP9, SNRPA, RCC1L, SHC1, STARD4,
DDX55, RPL10A, ZNF506, ZNF721, ABCB9, DCAF12, MRPL46, WAPL, CTC1, RCOR2, BCAM, GGT1, BTD, CHMP3, PSME2, MINDY1, MED10, HEXIM1, RPS3A, SLC44A4, SHLD2, DENND4A, PTPRCAP, RIMBP3, VCL,
FAM229A, PARS2, INO80E, SHISA5, KLF17, CDC26, CIRBP, RTRAF, LCE1A, LGALS7B, WRAP53, TAMALIN, TXNRD2, RPF1, NDUFS3, STAM, SH2D6, UBE2L3, RBM22, SF3B3, HS6ST1, SUPT4H1, SPRR2B, MAP4K2, TMEM41B,
MRGBP, BUB1B, TSLIG1, CXCR6, ITGA5, VHL, DNAJB13, MNAT1, EIF3J, NPM1, TARDBP, GOLGA2, SDE2, TRUB2, RNF19A, MIPEP, DPAGT1, PMVK, HSPD1, U2SURP

Cells: K-562 (Chronic Myeloid Leukemia Cell Line)
Setup: Timecourse, 21 Days
Phenotype: cell proliferation
